Organism: Homo sapiens
Source: BioGRID ORCS
Library: Avana (CRISPRn, knockout, Cas9)
Format: Pool, negative selection
Genes scored: 17670
Analysis: CERES
Hit criterion: Score.2 (FDR) < 0.05
Study: Meyers RM (2017), PMID 29083409

Hits (1638):
RRM2, RAN, SS18L2, TBC1D3C, MYC, EEF2, BUB3, YRDC, LSM2, CDCA8, POLR2I, PSMB4, PCNA, TXNL4A, PSMB3, PSMB6, VPS25, EIF2S1, PSMA3, ESPL1, CDC123, CHAF1B, RPL12, RPL37, RPS20,
FAU, PSMD7, ATP6V1F, GINS2, DNM2, POLR2L, SARS1, SNRPA1, AIRIM, DDB1, TBC1D3H, MASTL, KPNB1, DPAGT1, DNAJC9, SNRPD1, DTYMK, RPS11, SNRPB, WEE1, CDK7, CDC45, H3C15, RPL27, SF3B4,
KIF11, NCBP2, SNRPE, POLR3K, PSMA1, RPS29, DDX41, NIP7, SNRNP200, LUC7L3, CDC23, PSMA6, SRSF2, POLR2J, TINF2, INTS11, CDC27, CCT3, RNGTT, PDCD2, LRR1, RFC3, PLK1, PMPCB, TRMT112,
POLR1C, POLR2E, MED30, POLD3, ANAPC11, TAMM41, CDK1, PFDN2, WDR82, GUK1, PABPN1, AARS1, PHF5A, POP5, CENPW, CDAN1, PSMD14, ELOB, HAUS1, YARS1, RNPC3, ANKLE2, RRM1, RPP21, PSMA2,
SRSF7, PSMA7, FARSB, PRELID1, CENATAC, TNPO3, SNAPC3, WDR43, NUP43, PDRG1, POLR3A, FAM86B1, NUP93, RBM22, PAFAH1B1, POLR3H, RPL23, UTP15, DONSON, RPS9, CLNS1A, MMS22L, SF3A1, DDX49, H2BC11,
XAB2, SUPT5H, METTL16, CCT4, DBR1, SAP30BP, BUD31, PRPF38B, AFG2B, LSM7, SRSF3, OSGEP, COPS6, NCAPG, POLE2, DHDDS, XRCC6, CDC16, DUT, MED11, DHX37, CPSF1, ST20-MTHFS, BUB1B, KARS1,
SMU1, MIS18A, RPL10A, NEDD8, PSMC5, SPC24, POLR2C, RBM8A, EIF5, PSMA5, DAD1, PRPF8, SNAPC5, ETF1, TRIAP1, RPL4, YARS2, GINS1, NUS1, PRIM1, GGPS1, GTF2B, DDX56, TOP2A, NUDT21,
PRMT5, POLR2D, RSL24D1, RPL11, CCNA2, RPL9, TUBGCP2, ZBTB11, RPS15A, UBL5, CDC5L, DNAJC17, IK, POLR2A, CDC20, SDE2, SBDS, CDT1, PRC1, ORC6, ATP6V0C, MTBP, TMED7, NCAPG2, CTCF,
MTREX, TSR1, SNRPF, WDR77, RPL18, SNAPC1, SF3B5, TAF1C, DTL, MAD2L2, POLR2B, RUVBL1, SF3A2, HSPE1, NUP85, SAE1, RPS13, UTP4, PELP1, PRPF19, NEDD1, COPB1, EIF3B, RPLP0, UBTF,
ADSL, TTC27, UBE2M, RPAP1, NUDT4, HSPA9, PUF60, CDC7, EIF3G, ATP6V1B2, WDR18, ATP6V1A, MAT2A, GPN2, SMC2, MVK, PSMC2, SUPT6H, CIAO1, CPSF4, CHMP2A, RPS28, SNRNP25, VCP, SOD1,
TBCB, WBP11, MED8, SEC61A1, HAUS5, RUVBL2, TUBB, RPLP2, RPS6, PSMD3, GPN1, ATP1A1, HDAC3, HNRNPK, WNK1, WDR75, LSM8, CHMP6, PCF11, ALG11, PSMD6, SYS1, EIF3CL, BIRC5, ERH,
RPL32, PELO, PMPCA, TRAPPC3, CSTF3, NOL10, PMF1, CWC22, VHL, THOC3, PRPF31, QARS1, CLTC, MAK16, PSMG4, CDK9, SMG5, ZMAT2, NOC3L, MARS1, TCP1, RPA3, SFPQ, ELL, CNOT3,
RPL19, PPWD1, SRSF11, FOXD4, SPC25, TRAPPC4, PSMC3, CIAO3, USP5, TIMELESS, RFC2, XPO1, CNIH4, INTS3, POLD1, CIAO2B, RPL13, ARL2, SPI1, NFS1, POLA2, PDS5A, SNRPG, RPL8, SNW1,
POLR1A, EIF4A3, DHX8, RPS25, POLE, RPS16, MCM5, KIN, SF1, EIF1AD, SF3B3, COPA, TRNT1, ROMO1, ZPR1, SF3B1, GEMIN5, TERF2, RCC1, SLC7A6OS, PSMD4, GPN3, EIF4A1, RAD51D, ELP5,
ALG2, ATP6V0B, RPS8, RBM28, UTP20, PAXBP1, SRBD1, RBM25, CSNK2B, SRP54, MCM7, NCAPD3, ARMC7, UTP3, BRF2, FBXO5, NOP2, PPP1R8, RPL14, RAD9A, COPG1, TUT1, CRNKL1, XRN2, TRRAP,
YKT6, DHX33, GRPEL1, TRAPPC1, TAF6, CRCP, MIS18BP1, EXOSC6, TOMM22, UFD1, CFAP298, ISCU, RPS24, PSMB2, NARS1, NAA50, SYF2, RPP40, NSMCE3, RAB6A, EIF3A, RACGAP1, TONSL, NOP9, SMC4,
SF3B2, ZMAT5, ANAPC2, EXOSC3, NOP56, NIFK, RPS12, KIF23, ANAPC4, RPL27A, PRMT1, RPA1, CDK6, EXOSC4, TXN, PRPF6, IMP3, EIF3I, TARS1, RPS3, PPA1, AURKB, MDN1, PCBP2, ELP6,
NOM1, THOC1, PRPF3, MYB, DHX15, CDC6, POLR3B, DYNC1H1, TBCC, ZNHIT2, EIF3D, YJU2, PSMD13, URB1, SNRNP35, CHAF1A, CHORDC1, RACK1, FCF1, THAP1, NOP58, PPP4C, TUBG1, NELFB, SNRNP70,
RRP12, NUF2, IARS1, SCAP, FEN1, CCNH, LTO1, WDR74, ABHD11, CHMP5, NOP10, SF3A3, DDX42, RPL24, SEC13, RPS17, RPP30, SENP6, CENPK, SBNO1, SDHD, NOP16, HARS1, RPL23A, SNRPD3,
PSMG1, RMP64, PWP2, PLA2G10, LONP1, RPL7, GNL2, SSRP1, SNRPC, RPL35, EXOSC8, FBL, PPP1R10, U2AF1, SMN2, SMG1, USP36, DYNC1I2, HAUS6, DDX10, RPL38, CPSF2, RIOK2, CHMP4B, EEF1A1,
RPL6, ALG14, NOL9, RRS1, ACTL6A, EMC3, LETM1, RPL7A, COPZ1, RPL31, CENPN, TRAIP, AFG2A, SPOUT1, POLR2G, NCBP1, HYOU1, HNRNPC, PSMD1, U2AF2, CUL1, GTF2H4, ARCN1, TRPM7, MCM2,
BORA, WDR55, COPB2, EXOSC2, CACTIN, SEPHS2, HNRNPH1, INTS4, CARS1, DDX27, RPL26, RABGGTA, PSMA4, KRABD5, NACA, PDCD11, MAGOH, SCFD1, MOCS3, PDAP1, TERF1, CDC37, CHEK1, SUPT16H, SNU13,
SLU7, PSMG3, PRELID3B, SART1, ARIH1, EWSR1, LYRM4, CFL1, GEMIN6, THOC5, RAE1, TFRC, IMP4, PSMC1, SART3, PAK1IP1, BUD23, RPL37A, SRRM1, GSPT1, H2BC4, TRAPPC8, SNIP1, NDC80, EIF3E,
RNMT, TIMM13, RPN1, RPA2, NOC4L, MCM4, PTPA, DMAP1, PGD, DPH3, THOC7, NUTF2, SNRNP27, AURKA, EMC7, MNAT1, FMC1-LUC7L2, H2AZ1, CSE1L, BCLAF1, RPL5, DARS1, PAM16, NPLOC4, CCT8,
TYMS, TARDBP, NUP133, NCAPD2, SMC3, SLC39A7, TOP3A, NUP205, HEATR1, NUP88, UFM1, CEP43, POLR2F, INTS9, RPS19, TEN1, ZC3H18, IPO13, POLR2K, BMS1, VMA22, PHB1, HSPA5, SMARCB1, ILF3,
CKAP5, CCT2, TANGO6, COPE, POLR1E, MED17, SETD1A, MFAP1, MCM3AP, RPL17, TOMM40, ARGLU1, CLP1, NAA15, HSD17B12, INCENP, NOB1, RIOK1, CTDP1, MED4, SNRPD2, RHOA, KRI1, COG3, NVL,
EIF2B4, INTS5, WDR12, NSA2, RABGGTB, IPO9, ACTR2, NSF, BRD4, MED21, HNRNPM, GET3, OIP5, GINS3, SYMPK, ATP6V1G1, DDX24, RBM17, TUBGCP4, DDX47, CEBPE, NLE1, SNAPC2, RPAIN, PFN1,
NOP14, TMA16, SRP14, RBM39, EIF2B3, ALG1, NAPA, H2BC13, TRAPPC11, NMT1, OR4F4, CEBPZ, RPS27A, POLR3F, BYSL, NXF1, MED22, RPL3, UQCRH, DCTN5, LSM3, VARS1, SRP19, KANSL3, KRAS,
IFITM3, TICRR, COPS3, AP2S1, DYNLRB1, SAP18, GBF1, RPS3A, DHPS, NRBP1, EIF6, PSMC6, TSPYL5, HINFP, EEF2KMT, RNF4, SPCS2, PRPF38A, MTOR, TPX2, ABCE1, MED1, UPF1, RPL36AL, RBM48,
GMPS, EP400, NHP2, VPS41, MVD, JAZF1, RFK, UBE2L3, RGPD6, MAU2, DDX55, PGS1, ARF4, RMI1, TICAM2, AHCY, CMPK1, GINS4, CEP131, NRDE2, ALDOA, DDX23, ISG20L2, URM1, DDX54,
CHERP, RNF168, PFDN6, GEMIN4, WARS1, POLR1F, DNAJC11, VPS13D, RBAK-RBAKDN, RPTOR, ECD, ACTR8, CIAPIN1, HLA-C, ISY1, NRF1, EMC1, POTEG, H2AC20, DDX51, RRP15, WDR46, ILF2, MRPS21, ABCF1,
FAM25G, RPS2, KRTAP4-2, TPT1, PREB, SNF8, POLD2, RINT1, FDPS, SEH1L, COASY, UMPS, TSG101, CMTR1, PTPN23, BRF1, GOSR2, RBBP6, PKMYT1, NAA35, RPL15, TUBGCP3, CPSF3, KMT2D, CDC73,
GTF2A2, RPS14, GTF2E1, CHCHD4, PRPF4, HAMP, PPP1R2, EIF5A, RPL18A, MED26, MRPL49, NOTCH2NLA, RPS18, ELOA3BP, RPF2, TPR, H2BC14, NMD3, WDR1, TMX2, TMSB10, NUP214, SEM1, VPS33A, EP300,
RAD51, SPCS3, WDR5, PPARGC1B, MRPL21, PHB2, PPP2CA, RRN3, KAT8, PSMD2, MICOS10, MED6, ZNF574, SFSWAP, ANKRD20A2P, RSL1D1, NAMPT, STAT5A, CCT5, TSEN54, TUBGCP5, ALG1L1P, PIK3C3, RAD21, NAT10,
METTL3, MRTO4, RBM19, COG1, AHCTF1, COPS5, TIMM10, INTS7, CNOT9, NOL6, EBNA1BP2, ACTR6, EPRS1, SON, ECT2, RTF2, CHD4, DPPA5, PPP6C, BRIP1, GEMIN7, SPTSSA, SETDB1, HMGN2, PCID2,
AFG3L2, GTF2F2, TOMM20, PLRG1, BRIX1, CCDC86, SRSF10, ATP2A2, INTS1, PDCD6, CAD, TRAPPC5, ADSS2, POLR2H, HSPD1, CDC40, UPF2, NDC1, FIS1, ATF4, ZNF317, TTK, TTC1, GALP, WDR3,
SLC7A5, TMED2, TBCD, CAPZB, RPS19BP1, ZMYND8, MED7, AKIRIN2, TIMM44, CRIPTO, ESF1, EIF4B, SRP9, GTF3A, LCE1C, YY1, EEF1G, DNAAF10, HYPK, MYBBP1A, ZNF830, RFT1, RTCB, DCTN6, IARS2,
RPL36, PSMD12, PPP4R2, EFTUD2, RCL1, DR1, ATP6V1E1, CDC42SE1, FIP1L1, TIPIN, LRRC37A3, ZNF407, NPAT, URI1, SRP72, PAF1, UBA2, WDR24, OSTC, UBE2N, NOL8, CEP192, CDCA5, SUPV3L1, TFDP1,
NPIPA1, RFC5, HNRNPL, PSMD11, GLE1, EIF3M, ZCRB1, CUL2, ZNF559, UTP11, ANAPC5, MSTO1, NAE1, NFYC, RPS27, DHX16, TNNT2, STX5, RBBP5, CDK2, ACTB, CDIPT, RBBP4, HGS, XPO5,
PABPC1, PSMB1, AP2M1, XRCC3, SSU72, ZC3H8, SMARCA4, VPS28, GTF3C1, TSEN2, WDR7, SRSF1, SMNDC1, GGTLC2, RPS23, CHMP1A, PAXIP1, MRGBP, TAF5, BANP, COG2, RPS15, BANF1, ZNG1C, TAF7,
PRAMEF6, TTI1, CHKA, PSPC1, STRAP, RPL41, CFLAR, GAPDH, ZWINT, SEPSECS, PPP1R12A, CACNB3, POLR1B, CPSF6, CRLS1, RPN2, MARS2, SUMO2, VIRMA, SDHB, PCBP1, DDX11, PWP1, ZNF492, METTL14,
ZNG1B, RBBP8, RHOQ, EIF3F, CENPT, SGO1, ATP1B3, H2AC12, ZNF816-ZNF321P, CINP, POLR1H, NBAS, MRPL45, ARPC3, RBMXL1, CAP1, EIF4E, SMC5, UTP18, POT1, IPO7, CCDC174, NAA25, RAD17, MRPL33,
CSTF1, ITGB7, PSMG2, FNTB, CBFB, XRCC5, TMEM258, SPTLC1, VMA12, H2BC3, ATP5MF, ZNHIT3, KLC2, SOD2, POLR3C, PPAN, RNPS1, H2AC4, UROD, SGF29, SDHC, EXOSC10, COG4, GTPBP4, PPP1R15B,
REV3L, RPAP2, VPS18, HOXD13, HMGCR, RPLP1, CDK11A, NSMCE1, DHODH, ORC5, IRS2, RANGAP1, MRPL10, H2BC6, FOXL2, TSFM, IFITM2, BDP1, SRP68, 729574, TOPBP1, PHAX, RPL28, RPE, GFER,
PPIL4, PPM1E, XRCC2, TIMM23, ZNF468, LENG8, SNRNP48, EIF3H, DHX36, PNPT1, GARS1, KTI12, NOP53, NELFA, SF3B6, GNL3, RPP14, BORCS8, STN1, ZNF442, RTF1, NCAPH, SNRNP40, ZNF676, LAMTOR4,
PYM1, EIF2B1, HEMK2, GOLGA6L1, PI4KA, CTNNBL1, CTPS1, COPS4, SCD, SGPP1, EIF4G1, PALM2AKAP2, SMARCE1, DOLK, SURF6, GTF3C2, ELOVL1, MED29, UBE2I, C19orf53, GOLGA8K, CCNK, CTU2, UTP25, MEN1,
BOP1, UBAP1, COX7C, PMVK, MBNL1, SPATA31A6, RPSA, SHQ1, MTRNR2L8, TBCA, GSTT2B, HAUS3, EMC4, CHCHD1, AAMP, SRFBP1, HSPA14, ERCC2, CHTF8, NCAPH2, SNRPB2, LAMTOR2, OR11H1, AQP7, MCM3,
PRPF40A, CTDNEP1, MCM6, MRPL27, STX18, TTF2, FBLIM1, UQCRFS1, TMED8, RBM42, IMPDH1, EEF1B2, RPRD1A, CCND3, ZNF207, HNRNPCL1, UBA3, SEC16A, ALYREF, POGZ, SEC61B, KRTAP5-7, HIRA, PRRC2A, DEXI,
ARGFX, NUBP1, GJA3, TADA3, ARID2, MYBL2, TBL3, PPP1CB, PPY, U2SURP, PTPMT1, DSN1, USP8, SACM1L, DDOST, NOL7, PRKRA, TP53RK, AGAP5, NMNAT1, NBPF15, ZNF253, TOR2A, FARSA, NUDC,
ELP3, RIC1, RNF14, NUP98, NFYB, ATP6V0E1, RNF40, PSMB7, HAUS8, PTAR1, MED10, ORC4, YEATS4, CAMLG, CYC1, GCN1, HAUS4, MRPL53, GTF2A1, CDC42, HS6ST1, DNAJA3, CCDC59, SLC3A2, ZNF254,
TM2D3, LSM4, GSDMA, MPHOSPH10, PSTK, DDX18, MCMBP, ATP5F1E, HNRNPR, EXOC3, DCLRE1B, IFT70A, POP1, DIMT1, PNN, MRPS23, NUP62, CWF19L2, UBE2O, PSME1, NOL12, TAF1D, GRWD1, EXOSC7, MED19,
PNKP, EXOSC5, KRT10, MUC20, MED18, KMT2A, BCAR1, NDOR1, CYP2A13, FRG2, KRTAP10-1, ATMIN, MOK, ORC3, CCDC9, DCTN3, ANAPC15, CPNE7, VPS51, CENPA, EXOC4, SRSF6, ZNHIT6, CFD, KRR1,
COPS8, YAE1, ESS2, HNRNPU, RCC1L, MLST8, OR5K2, LEO1, DNAJC8, GPX4, INS, EIF4G2, ELP1, RPS7, PCYT1A, SUGP1, ANAPC1, TTC4, MRPS22, TEX10, HECTD1, EXOSC9, GLMN, SDC1, DHFR,
HJURP, YBX1, UBE2D3, SARNP, DPPA2, CPOX, AGAP6, PPAT, TAF6L, TTI2, EIF2B2, PEDS1-UBE2V1, SLC25A3, ELAC2, OR2T33, GFPT1, IFNLR1, CNN2, GMPPB, MRPL12, H2AC8, MMS19, NFKBIE, SETD2, GPS1,
TM7SF2, LSG1, WDHD1, ATP5F1B, OR2M3, DBF4, YJU2B, SSBP3, PPP1CA, TSEN34, PPIL1, THAP11, TAF8, EPN3, USPL1, MRPS31, POLR3E, NUP35, BCL2L1, H2AC13, PGPEP1, SUGT1, DRAP1, TMEM130, KAT5,
AIP, TRA2B, ZFP69B, FANCF, PABIR1, CCT7, RFFL, GTF3C6, PES1, VPS37C, DXO, PSMF1, SLC9B1, UBXN4, ACO2, KLHL11, AATF, UNC45A, SUPT4H1, TRIM49C, RAB7A, DDX20, EFL1, SINHCAF, AQR,
FOXD4L6, NUMBL, H2AC6, H3C13, RTRAF, OR4S1, HMGB1, COPS9, WDR25, CLSPN, DDX46, UBQLN4, LARS1, ANKS6, MGAT1, RANBP1, SPDL1, H2AC7, TSLIG3B, CCR2, FGF10, URB2, NBPF3, GTF2H1, MED9,
CHMP3, ALDH18A1, TADA2B, OR2T5, SKIC8, ZNF506, NUBP2, ATR, MIS12, HCRTR1, NUDCD3, KCNJ4, SMG7, FPGS, BCAN, HMGA1, SLC39A10, LTV1, CSNK1A1, CENPC, COX5A, RBM34, OR2A1, PAGR1, CCDC78,
MYO1H, TCERG1, NCOA4, MED20, C17orf58, SLC35B1, PRAMEF5, CEBPA, POLR3D, IMPDH2, PSMC4, DOHH, ST20, LCN10, THOC6, HES7, STRIP1, YPEL1, PTTG1, SKA3, ACD, BUB1, UBE2Q1, EXOC7, DPM2,
COG7, CTR9, FNTA, SERINC4, PFDN1, MAX, CCT6A, ARFRP1, RPS21, SEC61G, METTL1, NFATC2IP, GTF3C4, RABIF, FTSJ3, TUBGCP6, FANCL, ATL2, C3orf38, NDUFA11, BRCA1, OR1D2, HOXC10, ZDHHC11, TXNL4B,
RPAP3, NOS1AP, NPEPPS, TAF1B, HSP90B1, MRPS16, SACK1C, RGP1, ACTR3, MRPS14, TAF13, RBM4, ANKRD54, PDZK1IP1, STIMATE-MUSTN1, RBM33, USP17L5, TFIP11, SASS6, LRRC37B, MYH9, ARPP19, GOLGA6L6, PSMD8, PSMB5,
RRP1, DENR, NAA20, MEPCE, SMG8, ORC1, FANCI, NUP153, EPC2, RSRC2, MED28, FSAF1, TCOF1, ITGA4, ZNF24, EEFSEC, MBTPS1, CTRB2, SDHAF2, NUP107, DIS3, PDE1C, HAPLN2, THG1L, OGDH,
TGS1, MYCBP, ARL4D, TRNAU1AP, RBM5, TBCE, PFDN5, RAC3, PC, TUBB8, ROPN1L, ATP6V1C1, RITA1, RBM14, PPIA, SIGLEC1, FOXN4, BAP1, SEC63, KCMF1, SERF2, E2F6, SH3PXD2A, UBE4B, EIF4E2,
RPL29, FNBP4, STUB1, RPF1, COP1, MRPS6, NPB, PRSS50, SPDYE2, CTBP2, NPM3, SRRT, EIF1, CTU1, MATN3, NSL1, SDHA, TADA1, VMP1, HUS1, ZNF382, CYFIP1, COX17, KXD1, KNL1,
NOLC1, SETD1B, RANBP2, DRG1, CCNL1, RPL17-C18orf32, DCAF6, MAP1LC3B, PDCL, ADAT2, STRN, DDX6, BBS1, MEAF6, MTPAP, CS, RAP2A, MED24, EXOC5, SIVA1, CCDC137, SRPRA, FAM120A2P, UPF3A, CLPS,
CXXC1, OVCA2, TARS2, DAZAP2, ZNF763, PPP1R11, KLF7, LCN8, ZBTB39, DDX21, HMGCS1, IRF2BP2, PFAS

Screen: Cell-essential genes in NOMO-1
To identify gene hits at an FDR < 0.05, ORCS estimated FDRs for the CERES Avana dataset using customized gold-standard positive and negative sets of genes. The custom positive set included genes essential in at least 90% of cell lines in both the CERES Avana dataset (PMID:29083409) and the 10 lines included in Bertomeu et al. (PMID:29038160). The custom negative set included genes essential in zero cell lines from one of the two datasets and in <=10% of the other dataset.
Cells: NOMO-1 (Acute Myeloid Leukemia Cell Line)
Setup: Timecourse, 21 Days
Phenotype: cell proliferation
